Gene set: GSE151782_2_v_5_aim2_mouse
Species: Mus musculus (genes given as human orthologs)
Database: Harmonizome dataset RummaGEO Gene Perturbation Signatures
Description: wt 0h strain background c57bl6 /variation control spleen cd4+ cells vs aim2 / 24h strain background c57bl6 /variation stimulation anti cd3/cd28 spleen cd4+ cells ko (RummaGEO, )
Study: GSE151782
Link: https://rummageo.com/term-search?q=GSE151782
Set type: gene perturbation
Association: gene-gene perturbation associations by differential expression of genes across RNA-seq samples from NCBI GEO
Measurement: gene expression by RNA-seq

Increased expression (563):
AARSD1, ABCE1, ABHD14A, ACOT7, ACTB, ADISSP, ADO, ADTRP, AEN, AGPAT5, AIMP1, AIMP2, AK2, ALAD, ALG3, ALG8, ALYREF, AMPD2, ANAPC11, ANAPC15, ANGPTL4, ANKLE1, ANKRD49, ANP32B, ANP32E,
AOC2, AP1S1, APRT, ARL1, ARL9, ARPP19, ASB16, ASRGL1, ATG9B, ATP23, ATP5MC1, ATP5PB, AURKA, AVEN, BACC1, BAK1, BANF1, BBS12, BCAP29, BCAT1, BCCIP, BCL2L1, BCL2L12, BID, BIRC5,
BOLA3, BORA, BPHL, BRI3BP, BRIX1, BRMS1L, BTBD19, BTF3, C11orf98, C1D, C1QBP, C5orf63, C6orf89, C8orf76, C9orf152, CACYBP, CBX6, CCDC116, CCDC124, CCDC127, CCDC14, CCDC167, CCNH, CCT6A, CCT8,
CD200, CD226, CD52, CDC123, CDC25A, CDCA7, CDCA7L, CDK1, CDK2AP1, CDK4, CENPM, CENPS, CENPU, CENPV, CEP89, CETN3, CFAP298, CFDP1, CFL1, CHCHD3, CHCHD4, CHEK2, CHORDC1, CHSY1, CIAO2A,
CINP, CISD1, CISD3, CISH, CKS1B, CKS2, CMC2, CMSS1, CNDP2, CNIH1, CNPY2, CNTROB, COMMD1, COMMD10, COMT, COPS5, COPS7A, COQ3, COQ7, COX5A, COX7A2, COXFA4, CRELD2, CRTAM, CRTAP,
CSTPP1, CTSZ, CWC27, CYCS, CYP51A1, DACT3, DCTD, DCTPP1, DDT, DENR, DHFR, DIMT1, DIPK1B, DLAT, DNAJB11, DNAJC2, DNPH1, DPAGT1, DPH3, DPY19L1, DPY30, DRG1, DSCC1, DTYMK, DUSP6,
DUT, DYNC2I2, E2F1, E2F3, EBNA1BP2, ECSCR, ECSIT, EEF1E1, EEF2K, EFHD2, EGFL7, EIF2B3, EIF4A1, EIF4E, EIF5A, ELOC, EML2, ERG28, ERGIC1, ERH, ERI3, EXOSC3, EXOSC7, FABP5, FAM162A,
FANCA, FBL, FBXL19, FDX2, FGF2, FIGNL1, FKBP1A, FRA10AC1, GADD45GIP1, GALK1, GAR1, GCSH, GEMIN2, GEMIN6, GHDC, GLIPR2, GLRX3, GMNN, GNL3, GORASP1, GPATCH4, GPN1, GPX1, GSR, GSS,
GSTO1, GTF2E2, GTF3A, GTF3C6, GTPBP10, HAUS1, HCCS, HDAC2, HDAC7, HDDC2, HDGF, HEMK1, HIKESHI, HINT1, HIRIP3, HK2, HMBS, HMGB1, HMGB2, HMGN2, HNRNPA1, HNRNPAB, HNRNPD, HSP90B1, HSPA8,
HSPB7, HSPD1, HSPE1, IDI1, IFI30, IFRD2, IFT38, IFT57, IL2, IL2RA, IL3, INO80C, IRAG2, IRF8, JAML, KDELR2, KEAP1, KNSTRN, KRR1, LAD1, LAP3, LIPT1, LRP8, LRRC40, LSM2,
LSM3, LSM6, LYAR, LZIC, MAD2L1, MAGOHB, MAGT1, MANF, MAP4K1, MECR, MEMO1, METTL15, MFSD2A, MGME1, MIF, MIX23, MLF2, MMS22L, MNS1, MOSPD3, MRM3, MRPL11, MRPL12, MRPL13, MRPL15,
MRPL16, MRPL17, MRPL18, MRPL20, MRPL27, MRPL35, MRPL36, MRPL40, MRPL42, MRPL44, MRPL50, MRPL51, MRPL55, MRPS10, MRPS15, MRPS2, MRPS31, MRTO4, MSTO1, MTCH1, MTFP1, MTRES1, MVB12A, MYC, NAA10,
NAA20, NAA50, NABP2, NAF1, NAP1L1, NCBP2, NCF1, NDUFA10, NDUFA12, NDUFAF2, NDUFAF4, NDUFB5, NDUFB9, NDUFS4, NEDD8, NEFH, NFYB, NHP2, NIFK, NIP7, NLGN2, NMNAT1, NOAZFP, NOC4L, NOP16,
NOP56, NOP58, NPEPL1, NPM1, NSL1, NT5DC2, NT5M, NUCKS1, NUDC, NUDCD2, NUDT1, NUDT19, NUDT2, NUDT5, NUDT8, NUP37, ODAD3, ODF2L, ORC6, OST4, OSTN, OTULIN, OXSR1, PA2G4, PCBD2,
PCLAF, PDAP1, PDCD1LG2, PDE4C, PDE6D, PDF, PDIA4, PDIA5, PDIA6, PDZD11, PEBP1, PFDN1, PFN1, PGAP2, PGK1, PHB2, PHF5A, PIDD1, PIM2, PKN3, PLOD3, PNO1, PNP, POLD1, POLE3,
POLR1F, POLR2D, POLR2F, POLR2H, POMP, POP1, POP4, PPA1, PPAN, PPID, PPIH, PPIL3, PPP1R14B, PRDX1, PRELID3B, PRMT3, PRPF31, PSMA1, PSMA2, PSMA4, PSMA5, PSMA7, PSMB2, PSMB3, PSMB4,
PSMC5, PSMC6, PSMD13, PSMD9, PSME2, PSMG1, PSMG2, PSMG3, PSPH, PTGR2, PTMA, PTPN7, PTPRS, PTRH2, PTRHD1, QNG1, RAD51B, RAD54L, RALB, RANBP1, RBMX2, RCC1, RECQL4, RMDN3, RPA2,
RPF2, RPIA, RPN1, RPP30, RPP38, RPS27L, RRS1, RSL1D1, RSL24D1, RSRC1, RSU1, RTN4IP1, RWDD1, SANBR, SAPCD2, SAXO2, SELENOH, SEMA7A, SET, SFI1, SH3BP2, SINHCAF, SIVA1, SKA2, SLC25A15,
SLC25A33, SLC25A39, SLC25A4, SLC68A1, SLC9A5, SLCO4A1, SMS, SMYD2, SNRPA, SNRPA1, SNRPC, SNRPD1, SNRPD2, SNRPD3, SNU13, SOCS1, SPAG7, SPC24, SPC25, SRM, SRP19, SRSF1, SRSF2, SRSF3, SS18L2,
SSBP1, ST3GAL3, ST3GAL5, STK39, STMN1, STRAP, SUV39H2, SWI5, SYCE2, SYNGR1, SYNGR2, TACC3, TAF12, TBC1D19, TBC1D7, TDRKH, TEDC2, TFB1M, TFRC, TGDS, THAP1, THOC3, THUMPD1, TIMM10, TIMM17A,
TIMM50, TIMM8B, TIMM9, TIMMDC1, TIPIN, TMA16, TMCO1, TMEM216, TMEM242, TMEM70, TMEM97, TMX1, TNK2, TOMM40, TOMM5, TPRKB, TRAPPC1, TRIP13, TRNAU1AP, TSFM, TSLIG3B, TSR2, TST, TUBA1B, TUBA1C,
TVP23B, TXN, TXN2, TXNL4A, TXNRD2, UACA, UBE2C, UBE2M, UBE2V2, UBXN8, UCHL3, UCHL5, UNC13D, UNG, UQCC2, UTF1, UTP11, UTP3, UXT, VAPA, VDAC1, VDAC2, VDAC3, VMA22, VPS25,
VRK1, WDHD1, WDR12, WDR55, WDR83OS, YBX1, YBX3, YWHAE, ZBTB12, ZNF706, ZNHIT1, ZNHIT6, ZWILCH

Decreased expression (520):
TUT7, C6, UBAP1, RSBN1L, FBXO32, FHIP2B, PHETA1, SLA2, MBNL1, USP28, NFKBID, PDCD4, LGMN, POLG2, NIPBL, DGKQ, TAB2, TNFAIP3, PINK1, CROT, HPS5, BRPF3, EPC2, RBM18, RBM48,
PIP4P1, BIRC2, FBXL20, CYB561D1, RANBP10, SERTAD2, BSDC1, PTTG1IP, WHAMM, HIVEP2, MTURN, GSE1, CRY2, LATS2, WASL, EPC1, ELF2, PCNX1, CBARP, STK38, HPS3, LRRC8D, DLGAP4, BCL6, FRAT2,
DGKH, ATP6V0D1, RASGRP2, FCHSD1, SLK, PCMTD2, INPP4A, DSTYK, RNF111, TMEM106B, PLEKHA1, ARNT, SS18, DNAJB4, ITPKB, DENND4A, WDR81, MARCHF7, HBP1, CCSER2, NR1D2, NREP, BAZ2A, WBP2, DIP2B,
BRD8, ERO1B, SIDT2, TMEM123, SQSTM1, OSTM1, WDR26, IFNAR1, PNPLA7, PNRC1, NRARP, SFXN3, LPXN, PDP1, PALS1, ZNF652, SMAD4, TMEM43, KIDINS220, CDKN1B, TNFRSF1B, VAMP4, ETS2, NANOS1, MED13L,
CNOT6L, ELOVL5, LMBRD1, RICTOR, RFLNB, ETS1, ZNF597, ATP9B, TMEM127, MAML1, HDAC6, SHISA5, ARIH2, FAM78A, CTPS2, KDM6B, TUT4, MARF1, GIMAP4, S1PR1, ZER1, KCTD21, PRDM11, KDSR, ATG2A,
PDE4B, EML5, BROX, BRAF, CRBN, PPIL4, B4GALT1, KDM4B, ABCA7, PTPN22, ZNRF2, SMURF1, LTO1, USP3, PARP6, LYSMD3, ZFP36L2, SKI, ARL4C, MADD, PNRC2, UBE2H, JMY, KIF13B, CERS4,
DCAF11, RNF103, DIPK1A, NAPG, MBTD1, IL7R, C16orf54, IP6K2, ABI1, TLE4, SCML4, AXIN2, GYPC, KMT2E, ACBD5, PEA15, ULK1, RAPGEF2, PARP4, FZD5, RNF38, NARF, ARHGAP31, RPS6KA5, PARP8,
KLC4, FBXL3, SUN2, UGCG, BRWD1, TSPYL1, PRKAR1A, RARA, GOLPH3, SASH1, NSD3, AP3D1, KMT2B, ARID5B, TRAF1, FOSL2, MAP3K2, MXI1, RBL2, TBC1D20, MAPK9, KDM5B, CDC42SE2, CTNS, VGLL4,
CDS2, CNST, CPLANE1, CCNG2, ZEB1, RBMS1, PXK, CLK1, SBK1, RAB40C, IFNGR1, GPR132, SMARCA2, WDR37, KDM2B, TNKS2, TMEM71, SBNO2, PAK1, TAX1BP1, ETNK1, LIPA, OR51E2, INSR, CHMP1B,
GGA3, LBH, JARID2, SETD1B, RELCH, FOXO1, CDK19, TBC1D23, ARL2BP, ZNF703, SAXO5, MROH1, TACC1, RLF, B4GALT7, MTMR12, MAP1LC3B, TTC17, RANBP6, ANKRD13C, AKAP13, MXD4, RSRC2, RAMP3, ARID4B,
CCNDBP1, FAM107B, SF3B1, SLC43A2, ELL, FOSB, STAU1, SESN1, MTMR6, TOB1, NR4A3, GHRH, CENATAC, UBR2, SIPA1L2, KRABD3, KBTBD2, PDE7A, FBXO25, FEZ2, PRICKLE3, SCARB2, DYRK2, FAM76A, KAT6B,
DGKA, RASA3, MAF1, TPRG1L, GTPBP2, PAN3, LRCH3, LMBR1L, PPP2R5A, CRTC2, ATG14, CCDC88C, CHD2, IL6ST, FAM13B, RETREG3, TCP11L2, FLCN, KHNYN, OGA, SUOX, TAPT1, E4F1, KIF21B, FOS,
PIGM, FBRS, NXF1, KLHL28, ITPK1, SGPL1, CBX7, RNF19A, SGMS1, KMT5B, FAAH, USP2, SLC49A4, HERPUD2, SMAD7, TNRC6A, GPCPD1, PITPNM1, MIDEAS, TXNIP, SELENOP, SOCS3, TMEM167B, SUCO, IL17RA,
PGAP6, RGS2, BLTP1, WNT11, LRIG2, CHFR, MAP4K4, RBM5, ZBTB4, ULK3, MTMR10, GCH1, FAM234A, DUSP1, IST1, RAB2B, PAIP2, ZSCAN26, DCAF6, SLC9A6, ATXN7, SHLD1, CHD6, NR4A1, ANKRD11,
BMAL1, KLHL6, AFF1, YPEL2, ATG12, PDE4D, MLXIP, DGAT1, CREBRF, RNF145, ADAMTS7, IER5, PLCG1, SOS1, EXD2, SPAG9, SLC32A1, FNDC9, PPP1R15A, MAU2, F2RL1, LEMD3, USP48, INPP5K, GPBP1L1,
NR4A2, KLF6, EZH1, STK17B, ST8SIA1, TMEM63A, SLC25A28, PDE2A, ARHGEF18, ATG13, KLHL24, KLF3, SLC12A6, RIC8A, PPP1R16B, SERINC1, SYNJ1, SSH2, RNASEL, SUSD6, SAMD8, CTDSP2, CYP19A1, MMS19, MAT2B,
NBR1, FAM117B, SKIL, TMEM276, TDRP, SNX20, TGFBR2, HECA, VEZF1, KDM3A, IP6K1, PER1, RAB43, ATG9A, SPNS1, ZSWIM8, LPIN1, CYTH3, DNAJC12, PRR14, FRAT1, LDLRAP1, ZDHHC9, PTPRM, PNPLA8,
MAST4, KANSL3, RETREG1, STX5, TGIF1, DDX5, SLC35B3, NIPAL3, FYN, ST8SIA4, C6orf120, CIRSR, SPATA2L, CLK3, INPP5F, OSBPL5, R3HCC1L, CCDC186, SGK1, TNRC6B, ZNF740, BNIP3L, TSPAN14, ACCS, CEP97,
ASXL1, SPATA6, CREBBP, TSC22D3, INPP1, FYB1, SNTB1, ARL8A, OSTF1, ZC3H12A, EXT1, FOXJ2, ZBTB2, ZHX2, AKNA, ARRB1, PEX5, BRD1, VOPP1, CPSF7, LRIG1, PREX1, CIRBP, PHLDB3, CAPN15,
BTBD7, CYTIP, KLF2, SNX14, PHF20L1, TRIB2, BCL9L, CNOT6, RMC1, RNF31, FRYL, MAP3K1, FBXL12, GABPB1, FHIP2A, RIGI, AIG1, SLC25A36, EMSY, UBN1, NRBP1, GIGYF1, HMCES, VSIR, CALCOCO1,
CYTH2, KANSL1, MACO1, IKBKE, FNBP4, ZC3HAV1, DZIP1, ZDHHC17, PELI1, RGS14, SARAF, PWWP2B, ATRN, ESYT2, ZBTB10, PIAS1, PHLPP1, NR3C1, GOLGB1, SESN3
